# HLA-A

Organism: Homo sapiens
Source: Harmonizome dataset LINCS L1000 CMAP CRISPR Knockout Consensus Signatures
Set type: gene perturbation
Association: gene-gene associations by differential expression of gene A following perturbation of gene B
Measurement: gene expression by L1000 assay

major histocompatibility complex, class I, A. HLA-A belongs to the HLA class I heavy chain paralogues. This class I molecule is a heterodimer consisting of a heavy chain and a light chain (beta-2 microglobulin). The heavy chain is anchored in the membrane. Class I molecules play a central role in the immune system by presenting peptides derived from the endoplasmic reticulum lumen. They are expressed in nearly all cells. The heavy chain is approximately 45 kDa and its gene contains 8 exons. Exon 1 encodes the leader peptide, exons 2 and 3 encode the alpha1 and alpha2 domains, which both bind the peptide, exon 4 encodes the alpha3 domain, exon 5 encodes the transmembrane region, and exons 6 and 7 encode the cytoplasmic tail. Polymorphisms within exon 2 and exon 3 are responsible for the peptide binding specificity of each class one molecule. Typing for these polymorphisms is routinely done for bone marrow and kidney transplantation. Hundreds of HLA-A alleles have been described. [provided by RefSeq, Jul 2008] (NCBI Entrez Gene Database, 3105)

Increased expression (250):
RPS4Y1, DEGS1, RAI14, KLHL23, JCHAIN, NVL, LIMCH1, GNAS, CHN2, GALNT7, TBC1D31, SCG5, LGALS13, PRKACB, CCL20, LPCAT1, INSM1, COL6A2, GRIA2, GOLGA8H, TOX3, CNPY3, GREM1, LGALS3BP, RPS6KA5,
CDKN2C, GANAB, TPX2, PRAME, BCHE, MACF1, FABP1, PSMD10, NPM3, ST18, PCGF2, ACKR3, SFTPB, PLOD2, USP18, IMPA2, MAN1C1, PRUNE2, IRAK3, RNASEH2A, TUBA1A, CLGN, NREP, PDE1A, PER3,
PCP4, NETO2, PDZRN3, CHGB, SPARC, TIA1, RNF130, IGFBP1, EPHB2, KCNJ15, ELOVL5, IFIT1, CCP110, NUP85, DDX60, OLFM4, KIF20A, GNA11, RAPSN, FABP6, NEFH, CD320, HPCAL1, NMU, CLPX,
CXCL1, COL15A1, COL5A1, AKR7A2, HOXB2, CALML4, TSEN2, LRIG1, COL4A5, SOX11, CDC25B, MTRR, PCNX4, NUPR1, RNF144A, MX2, CCNB2, PPP1CC, ENPP2, SLC38A10, KLHDC3, SLC3A1, NUCKS1, HMGN2, POLE2,
REG1A, CDR2L, IGLL1, SKP2, ADGRF5, STAG2, EHBP1, PACSIN2, FANCG, RGS5, GGCT, WIPF1, PLCB4, PLK1, HOXB6, WNT5A, HSPA13, NPR3, EHMT2, CASP10, RTN3, TTC3, NR2F1, IDO1, ZBTB18,
PTK7, CCNA2, KANK2, FOXM1, IFITM1, SOCS3, ZEB1, LIMA1, NEUROD1, PCYOX1L, BIRC5, NTS, DPYD, OGDH, LDLRAP1, SUN1, LGALS1, ERLIN1, ZSCAN31, SLC6A15, ADAMDEC1, EXPH5, DMBT1, CKAP2, SPART,
CDK19, DEFA5, OXA1L, IFI44L, FZD2, PAX6, ACTL6A, HSPG2, CDC45, APIP, CXCL13, ALDH9A1, ARHGEF10, MZB1, OLFML2A, NUDT15, VKORC1, TKTL1, EIF1AY, SRD5A1, TGM2, CD96, FERMT2, INTS6, NCAM1,
AKT1, MTR, ICE1, RANBP1, MYO1D, TRIP13, OLFM1, RAB33A, UGT2B17, GALC, CALD1, CRTC3, SMAD6, KCNK3, ARNT2, COPA, ACE2, CNR1, ATF2, ABL1, PCSK1, TOR1AIP1, ZDHHC11, NONO, NHS,
NID2, PDHX, DERA, PDE8A, GALNT2, EPB41L4B, ABHD17A, PSMB8, CD40, SEMA4C, LARS2, L1CAM, PNPLA6, RRBP1, CRY1, TPH1, RNF167, PCK2, POGK, ADGRA2, MCTP1, AIF1, BPHL, WWC3, IGFBP5,
PLXNC1, TDP1, PFKL, IDH2, CHODL, ADORA2B, ZMYM3, SORD, PBX1, ASAP2, CDCA4, SPAST, AHNAK2, CDCA3, TRAF5, PAPOLG, HSD11B2, SETMAR, BTBD3, DCPS, ABCC10, ICMT, RBFOX2, TBCB, MORC3

Decreased expression (250):
HSPA1A, CA2, S100P, CSTA, CD9, SIRT3, S100A8, FABP4, PERP, S100A10, XIC, KRT5, G0S2, MAOB, KRT14, TPD52L1, S100A9, DKK1, SERPINB5, PHLDA1, POLR2D, ANXA2, TM4SF1, EMP1, KRT19,
STC2, EZR, SAT1, NTRK2, GABRP, AGR2, RNPS1, KRT15, CDKN1A, ADM, TENT5A, TRIM29, MIR22HG, GJA1, CD36, AREG, PLIN1, HMOX1, FGF13, SPRR3, SERPINA3, PPP1R3C, KANK1, CFD, LTF,
ISG20, AKR1C2, MYBPC1, TEX10, PDE4B, MFAP3L, CST3, CRISP3, ANXA3, AHNAK, DHRS2, DDX21, AKAP12, DNAJB6, FXYD3, GRN, CDC42SE1, OXTR, DNAJB1, MNAT1, KRT6A, PMAIP1, LGALS3, RNASET2, CRYAB,
LYPD1, FZD7, ADIPOQ, CADM1, ELL2, ANXA2P2, KRT23, FOXG1, CYB5R1, PELI1, FHL1, ID4, TPBG, CTSZ, SLC2A3, ERP44, REEP5, PAPSS2, PKP1, CDC42, S100A12, GOLT1B, UPK1B, MAFB, RCN2,
ADIRF, CLU, NOTCH2, TMEM50B, GBP2, GADD45A, MPO, PFKFB3, OFD1, SLN, TIMP1, PPP1R16B, C1S, FMOD, SERPINB2, KIAA0040, TSPYL5, MAP1LC3B, ESRP1, RIPK2, BTF3P11, NPC1, THBD, UBE2H, UGCG,
SLC12A2, ELANE, CRCT1, F13A1, AKR1C1, IFI27, DUSP5, ATP6V1G1, TP53TG1, MRPL18, MYO6, NMRK1, BIK, FOXC1, NPY1R, GMPR, CHI3L1, OPHN1, IL1RN, RGS2, KRT6B, PLBD1, BTG3, VAMP8, PON2,
ENC1, RAB11FIP1, LGALSL, SCRG1, CLDN10, MDM2, CYP1B1, CXCL12, GRB7, RABGAP1L, LYZ, KRT17, PTS, DSG3, FUCA1, ZBTB43, STEAP1, HEBP2, PF4, PHIP, SIK1, FN1, SPRR2B, TFAP2C, EGR1,
SLC2A1, KRAS, DSP, BAG3, TMBIM1, PCDH9, SPR, RRAGD, MT1X, CA8, DEFA4, AZU1, PIP4K2C, PIK3R1, CAST, RGS13, ACAA1, TWIST1, CCDC6, NCALD, MCL1, TPM4, KRT13, MT1H, RAB9A,
ALDH5A1, TACSTD2, DOK5, APOD, NAPG, NPIPB3, RESF1, RBM47, TP63, GSTK1, NEAT1, RFX5, NUDT4, HSPE1, PDP1, MXRA7, HMGCS2, GLDC, AK5, AZIN1, KRT16, ENTREP1, HSPH1, CYB5R2, PTPRN2,
TOB1, KLF9, FGFBP1, MAFF, KLK6, HBD, SPRR1B, TCP1, CNOT4, SLC31A2, E2F5, NOTCH2NLA, SERPINA5, HSPA5, MN1, SELP, SCPEP1, HECA, SWAP70, HBB, ITM2C, CIAO3, RAB29, SLPI, TASP1

Link: https://ncbi.nlm.nih.gov/gene/3105
